Set: Ligustrazine_NCI-H2347
Species: Homo sapiens
Database: Harmonizome dataset Tahoe Therapeutics Tahoe 100M Perturbation Atlas
Description: Ligustrazine perturbation in NCI-H2347 cell line (Tahoe Therapeutics)
Set type: drug perturbation
Association: gene-drug perturbation associations by differential expression of gene following drug perturbation
Measurement: gene expression by RNA-seq

Increased expression (100):
FN1, HSP90AB1, MYH9, NPM1, FNDC3B, ASPH, HNRNPA2B1, CANX, DSPP, AHNAK, LPP, HSP90AA1, HNRNPU, HSP90B1, LAMC2, EEF1A1, TPM3, TRIO, HNRNPA1, APLP2, CALR, GRB10, ENO1, PLAU, LAMB3,
CALM2, NAMPT, CTNNB1, FXR1, EEF2, PLEC, MACF1, PGK1, HSPA8, TM4SF1, MSN, SPTBN1, PTK2, DST, HNRNPDL, DNAJC5, HIF1A, CTNNA1, G0S2, TOP2A, ARRDC3, PPP1R15A, AKAP13, MYL6, ADAM9,
PCBP2, DHX15, MYO6, HDGF, CNN3, EIF4G1, CD47, NUP58, PDIA6, TNIP1, PAPOLA, ITGB1, YWHAG, TBL1XR1, SMG7, HNRNPK, MEF2A, PDIA3, IRF6, ANXA2, MAP4K4, MSI2, ELF3, PRKDC, FAM13A,
HUWE1, TFG, CSDE1, PPP4R1, NAV2, DYRK1A, TMED2, PLS3, ATP13A3, YTHDC1, ANXA1, ITGA2, CSNK1A1, TRA2B, CORO1C, HNRNPA3, EIF4G2, IQGAP1, LAMC1, PTP4A2, DSCAM, TNFAIP3, SCEL, PSMD2, CDC73

Decreased expression (100):
- GAPDH (glyceraldehyde-3-phosphate dehydrogenase)
- FTL (ferritin light chain)
- ACTG1 (actin gamma 1)
- TMSB10 (thymosin beta 10)
- RPLP1 (ribosomal protein lateral stalk subunit P1)
- HSPA5 (heat shock protein family A (Hsp70) member 5)
- S100A6 (S100 calcium binding protein A6)
- HMGA1 (high mobility group AT-hook 1)
- MT2A (metallothionein 2A)
- RPL35A (ribosomal protein L35a)
- TMSB4X (thymosin beta 4 X-linked)
- PTMA (prothymosin alpha)
- SLC38A1 (solute carrier family 38 member 1)
- LOC112694756 (uncharaterized LOC112694756)
- RPL34 (ribosomal protein L34)
- RPS19 (ribosomal protein S19)
- RAB7A (RAB7A, member RAS oncogene family)
- POTEF (POTE ankyrin domain family member F)
- RPL8 (ribosomal protein L8)
- GNAS (GNAS complex locus)
- IFITM3 (interferon induced transmembrane protein 3)
- CDCP1 (CUB domain containing protein 1)
- RPL30 (ribosomal protein L30)
- PPDPF (pancreatic progenitor cell differentiation and proliferation factor)
- SMURF1 (SMAD specific E3 ubiquitin protein ligase 1)
- RPLP2 (ribosomal protein lateral stalk subunit P2)
- TSC22D2 (TSC22 domain family member 2)
- RPL28 (ribosomal protein L28)
- S100A10 (S100 calcium binding protein A10)
- SDC4 (syndecan 4)
- FTH1 (ferritin heavy chain 1)
- ZFP36L1 (ZFP36 like 1 zinc finger CCCH-type)
- EGR1 (early growth response 1)
- TXNIP (thioredoxin interacting protein)
- RPLP0 (ribosomal protein lateral stalk subunit P0)
- RPL27A (ribosomal protein L27a)
- CCNI (cyclin I)
- ARF1 (ARF GTPase 1)
- RPS13 (ribosomal protein S13)
- TUBB4B (tubulin beta 4B class IVb)
- SOX4 (SRY-box transcription factor 4)
- NPEPPS (aminopeptidase puromycin sensitive)
- S100A9 (S100 calcium binding protein A9)
- BLZF1 (basic leucine zipper nuclear factor 1)
- NPC2 (NPC intracellular cholesterol transporter 2)
- LOC102724023 (glutamine amidotransferase class 1 domain containing 3B)
- MARCKS (myristoylated alanine rich protein kinase C substrate)
- RPS14 (ribosomal protein S14)
- RACK1 (receptor for activated C kinase 1)
- RPS21 (ribosomal protein S21)
- RPS8 (ribosomal protein S8)
- NDRG1 (N-myc downstream regulated 1)
- IFITM1 (interferon induced transmembrane protein 1)
- EIF1 (eukaryotic translation initiation factor 1)
- LMAN1 (lectin, mannose binding 1)
- RPS5 (ribosomal protein S5)
- TAPBP (TAP binding protein)
- RPS23 (ribosomal protein S23)
- RBM25 (RNA binding motif protein 25)
- HMGB1 (high mobility group box 1)
- GPRC5A (G protein-coupled receptor class C group 5 member A)
- RPL9 (ribosomal protein L9)
- CD55 (CD55 molecule (Cromer blood group))
- VIM (vimentin)
- RRBP1 (ribosome binding protein 1)
- TMEM263 (transmembrane protein 263)
- RPS20 (ribosomal protein S20)
- BASP1 (brain abundant membrane attached signal protein 1)
- RPL15 (ribosomal protein L15)
- CSTB (cystatin B)
- RPS16 (ribosomal protein S16)
- FBXO11 (F-box protein 11)
- ABL2 (ABL proto-oncogene 2, non-receptor tyrosine kinase)
- RPS24 (ribosomal protein S24)
- PHLDA2 (pleckstrin homology like domain family A member 2)
- NFKBIZ (NFKB inhibitor zeta)
- DUSP6 (dual specificity phosphatase 6)
- ISG15 (ISG15 ubiquitin like modifier)
- PNRC1 (proline rich nuclear receptor coactivator 1)
- VDAC1 (voltage dependent anion channel 1)
- UBE2B (ubiquitin conjugating enzyme E2 B)
- LY6E (lymphocyte antigen 6 family member E)
- RPL36A (ribosomal protein L36a)
- ASTN2 (astrotactin 2)
- ERC2 (ELKS/RAB6-interacting/CAST family member 2)
- BRD2 (bromodomain containing 2)
- NPR2 (natriuretic peptide receptor 2)
- CLDN4 (claudin 4)
- RPS27 (ribosomal protein S27)
- IGF2BP2 (insulin like growth factor 2 mRNA binding protein 2)
- CTSD (cathepsin D)
- RPS15 (ribosomal protein S15)
- ARIH1 (ariadne RBR E3 ubiquitin protein ligase 1)
- RPS29 (ribosomal protein S29)
- ATP1B1 (ATPase Na+/K+ transporting subunit beta 1)
- DCP1A (decapping mRNA 1A)
- ACBD3 (acyl-CoA binding domain containing 3)
- KLHL24 (kelch like family member 24)
- RAB1A (RAB1A, member RAS oncogene family)
- RALGPS2 (Ral GEF with PH domain and SH3 binding motif 2)
